irf6 17041601 skin lof mouse gpl1261 gds2359
Mus musculus, Enrichr library TF-LOF Expression from GEO

Study: GDS2359
Set type: genes differentially expressed after knockdown, knockout, mutation or overexpression of the named gene
Resource: http://www.ncbi.nlm.nih.gov/geo/

Up-regulated or higher (178):
Gba2 Ccr4 Krt6a Tnik Srebf1 LOC100503611 Itgb5 Glcci1 Limk2 Sprr2a2 Rbp1 Arl4c Sat1 Tmcc3 AI415667 Txndc17 Wwc2 Pcsk6 Myo1b Rps8 Thbd Cnn3 Arpc5 Atp1b1 Cdon
Dbndd2 Ugt1a1 Hp1bp3 Clasp1 Rps12-ps24 Triobp Lce1c AV229522 Bach1 Gpr15lg Stat6 Sh2d5 Pard6g Apoc1 E2f1 Mbd2 Ptprz1 Lce1a2 Mfsd11 B3gnt2 Lancl1 Tmem119 Nt5c2 Mta3 Rad54l
Mettl4-ps1 Nat8l Tnnt3 Tmem51 Gas7 Cars1 Txn1 Slc16a14 Slc46a2 Kctd1 Plekhg6 Fgfr3 Ccnb1 Tmt1a2 Serpinb3a Dsc2 Rin2 S100a8 Acad11 Myl1 Cobl Rnf225 Atp6v1a Gjb2 Lnx1
Crot Hs3st3b1 Cpne3 Plcxd2 Tac1 Krt6b Ecm1 Bicd2 Cox6a1 Map3k6 Mpzl2 Ralbp1 Plek2 Tcim Stat3 Prdx6 Igfbp2 Klf10 Ifrd1 Retreg1 Il4ra Il13ra1 Lmo7 AV319208 Aknad1
BB525754 Fcho1 Pcca Nrdc Cpa4 Slc6a6 N28178 D3Ertd547e Pak3 Rps9 Eif3i C2cd4b Smad5 Tgfbi Hcar2 Loricrin Lce1b Cstb Srgap2 Tmtc2 Lce1d Sbsn Klk7 Tomm20 Pacsin2
Mki67 Stom Dapl1 Sigmar1 Sectm1a Washc2 Plbd1 Fhl2 Slc2a1 Bnc1 Cdk6 Cwh43 Uqcrc1 Itih5 Crct1 Krt16 Nop10 Nop53 Tceal9 Ndufa6 Bcs1l Wdr1 Vasn Enah BB541886
Anln Agpat3 Lce1a1 Serpinb6c Eef1g Pgam5 Ndufs4 Sack1h Egln1 Tns4 Rxra H2bc21 Arhgef4 Rnf39 Gsdmc Itpr2 Tlcd4 Tent5a Tmem33 Rab10 Trip13 Sdc1 Tfap2a Igsf3 Fos
Galnt7 Ca12 Gda
